CPC006 SW620 6H-retinoic acid-40.0
Homo sapiens, Enrichr library LINCS L1000 Chem Pert

Set type: genes differentially expressed after treatment with a drug or compound
Resource: https://clue.io/

Up-regulated or higher (41):
- CASP10 (caspase 10)
- EXT1 (exostosin glycosyltransferase 1)
- PGAM1 (phosphoglycerate mutase 1)
- SMC1A (structural maintenance of chromosomes 1A)
- SULT1E1 (sulfotransferase family 1E member 1)
- DNASE1L2 (deoxyribonuclease 1 like 2)
- ACTG1 (actin gamma 1)
- H2BC8 (H2B clustered histone 8)
- KLHL27 (kelch like family member 27)
- PTMA (prothymosin alpha)
- CCR9 (C-C motif chemokine receptor 9)
- CD33 (CD33 molecule)
- CORO1A (coronin 1A)
- PLA2G2E (phospholipase A2 group IIE)
- SYNGR3 (synaptogyrin 3)
- UTP25 (UTP25 small subunit processome component)
- BNIP3 (BCL2 interacting protein 3)
- NR2E3 (nuclear receptor subfamily 2 group E member 3)
- HNRNPH3 (heterogeneous nuclear ribonucleoprotein H3)
- DICER1 (dicer 1, ribonuclease III)
- PTK2B (protein tyrosine kinase 2 beta)
- KANSL1L (KAT8 regulatory NSL complex subunit 1 like)
- ECD (ecdysoneless cell cycle regulator)
- CDK6 (cyclin dependent kinase 6)
- BAZ2A (bromodomain adjacent to zinc finger domain 2A)
- AHCYL2 (adenosylhomocysteinase like 2)
- IPPK (inositol-pentakisphosphate 2-kinase)
- PGGT1B (protein geranylgeranyltransferase type I subunit beta)
- ALDOB (aldolase, fructose-bisphosphate B)
- CAPRIN1 (cell cycle associated protein 1)
- MDN1 (midasin AAA ATPase 1)
- LAMB4 (laminin subunit beta 4)
- EIF5A (eukaryotic translation initiation factor 5A)
- MELK (maternal embryonic leucine zipper kinase)
- GAR1 (GAR1 ribonucleoprotein)
- TOX4 (TOX high mobility group box family member 4)
- AVIL (advillin)
- NFKBIB (NFKB inhibitor beta)
- GJB3 (gap junction protein beta 3)
- WWC2 (WW and C2 domain containing 2)
- DIRAS3 (DIRAS family GTPase 3)

Down-regulated or lower (19):
- ADIPOR2 (adiponectin receptor 2)
- ASPH (aspartate beta-hydroxylase)
- ATP8B2 (ATPase phospholipid transporting 8B2)
- BIRC3 (baculoviral IAP repeat containing 3)
- BTD (biotinidase)
- CACNA1A (calcium voltage-gated channel subunit alpha1 A)
- CD7 (CD7 molecule)
- CILP (cartilage intermediate layer protein)
- DSP (desmoplakin)
- EHD2 (EH domain containing 2)
- ELK4 (ETS transcription factor ELK4)
- GRIA3 (glutamate ionotropic receptor AMPA type subunit 3)
- HBS1L (HBS1 like translational GTPase)
- HDGFL3 (HDGF like 3)
- HOXB8 (homeobox B8)
- NALF2 (NALCN channel auxiliary factor 2)
- TAOK2 (TAO kinase 2)
- TBC1D9 (TBC1 domain family member 9)
- TOP2A (DNA topoisomerase II alpha)
